# Dopamine

Organism: Homo sapiens
Source: Enrichr library Proteomics Drug Atlas 2023
Set type: proteins whose abundance changes after treatment with a compound
Resource: https://www.nature.com/articles/s41587-022-01539-0

Up-regulated or higher (146):
TPM3, SKP1, TPM1, HEMK2, PEX12, SH3PXD2A, SLC2A4RG, CALM2, HELB, MAPK7, IFI30, PPIA, HMGCR, MYOM2, MT1E, STMN2, B2M, CAPZB, CCT7, SASH1, PFKFB4, CNTNAP4, UQCRH, PNPO, PRDX1,
ADCY10, CEMIP, ANKRD39, YAP1, MED30, BCL3, TLE2, SYAP1, NACA, HGH1, SPC24, LMOD1, CLCN6, ITGB8, FAM177A1, GCLM, SOD1, FANCC, TPM4, TANK, H2AZ1, ETV6, MISP3, IFT43, RPL12,
DSTYK, MAPDA, KDM4B, HPCAL4, BCL9, HMBOX1, CHCHD4, FDX1, ADM, ZNF503, ZNF714, NIPA2, VSNL1, KMT5C, EIF4A3, OPTN, PLEKHA6, PTMA, RPL18A, SET, B4GALNT1, RNF223, ARHGEF40, KDM5B, GLRX5,
TAF15, KDM5D, ALAS1, LTBP1, MTPN, CBY1, ZNF320, LRRC59, DUSP22, FOXO1, MT1X, ANP32A, FAM133B, TRIM7, S100PBP, TPM2, APBA3, PFKFB1, MYL3, RNF123, HMOX1, TWSG1, CRTC1, ESAM, KLHL23,
RPS19, RPL36AL, TNFRSF21, RASGRP2, MXRA7, KDM5C, KCTD12, RNF17, KMT2B, NES, GPRC5C, RNASEH2C, OSTF1, TUBB3, TIMM8A, SLC41A3, TRIML2, ERH, CYP1A1, MIEN1, GINS4, ALDOA, PECR, SDR16C5, CASZ1,
CCDC97, RGS20, PLD3, PREX1, ZNF483, FUT8, ENO1, CD47, RPL3L, SCNN1A, ZNF395, TSR2, GAPDH, ARHGEF3, KDM3A, SLC25A37, CTTNBP2, NUDT8, ACVR1B, NPHP4, LRP1

Down-regulated or lower (147):
SPTA1, GJB3, SLC5A3, ARHGEF19, SDC1, PPP4R4, BDP1, RPL37, CHAC1, COL14A1, KDELR3, KLHL15, LACC1, DUSP4, PAQR7, TNFRSF10A, POP7, F5, DOLK, ARHGEF4, FAS, PIP, NCOA1, ITFG2, MFAP3,
SLC30A3, ZNF581, TMEM208, CRIP2, F3, EMP3, PRSS23, PYGM, FBXO17, LMX1B, BACH1, TBC1D14, BRWD3, HMCN1, BTBD3, AP4S1, CCDC9B, ENTPD7, CCN1, IER5, CREB3L2, NRP1, ZNF385B, EIF4G1, ARID3B,
CRIM1, CNTRL, ADCY7, ATP6V0A1, APOB, SIAH2, NOCT, DENND2D, DMAC2L, AGPAT4, ZNF76, ELFN1, FN1, DEPDC7, DXO, RRAGC, KDELR1, CNEP1R1, LMBR1, JRK, RNASE4, PPARD, BTBD7, GLCCI1, ODC1,
SKIL, CFAP410, FGFR4, DDX46, ARSB, IGFBP3, TMEM63C, APOE, TENT2, IFRD1, TJP1, SLC43A3, KLHDC8B, MMGT1, HGFAC, DNAJB9, ATP8B1, DUSP5, CBR1, MNX1, LENG9, KLHL22, ABHD17C, SLC43A2, MYBPC1,
RAB8B, ULBP1, DDX3Y, CES2, KCTD2, PAH, AGTRAP, MCPH1, BHLHA15, AP5S1, NFYA, GXYLT1, NECAB3, OPA3, C7, NTSR1, SYCP1, PLD6, UGCG, UBN1, JAK2, VMA22, NR1D2, PIP5K1C, F8,
NCKAP5L, ZNF729, CCDC158, CD82, PDSS1, PHF19, SERINC1, N4BP2L2, TP53, BSN, TSPAN9, SERPINB8, EEF2KMT, UPP1, ZNF444, SEZ6L2, MRPL34, DNAL4, SETD5, SLC6A9, CNTLN, VTN
